# piretanide-6828

Organism: Homo sapiens
Source: Harmonizome dataset CMAP Signatures of Differentially Expressed Genes for Small Molecules
Set type: small molecule perturbation
Association: gene-small molecule associations by differential expression of gene following small molecule perturbation
Measurement: gene expression by microarray

Increased expression (98):
ACE, ADCY2, AKR1C2, APOL2, ARTN, ATOSB, ATP11A, ATP9A, BFSP2, BMP6, CARD9, CCNK, CD70, CDKAL1, CLCA1, CLEC4E, CYP2A6, DDX51, DLGAP4, DNMT3A, DOK4, DUX1, EHBP1L1, EXOSC1, FEZ2,
FGA, FLOT1, FRMD1, GABRQ, GAS7, GNL3L, GP1BB, GPR143, GPR176, GRIK5, GRK2, H2BC15, HCRTR2, HIVEP3, HTR1D, HYMAI, IL36G, IL5RA, IL6R, KANSL1L, KCNB1, KDM4B, KIF21B, KLF12, KLF13,
KRT17, LEPR, LIN7A, LPCAT4, LRCH4, LRRC75B, MAPK14, MRC2, MTA1, MTCL2, MUC8, MYL4, MYO9B, MYOZ1, NDUFA2, PBXIP1, PDE4B, PLEKHA6, PLXNC1, PRKACG, PSG3, PURA, RAC2, RAI2, RANBP1,
RAPGEF1, RAPGEF5, RASGRP2, RBM12, RRP12, RXRB, SCAMP1, SEC63, SERPINA5, SIAH1, SLC16A5, SLC35D1, SLIT2, SOCS6, STK17B, STK38, TBC1D2, TCP11L1, TEX14, TPSAB1, WDR33, WSCD1, ZNF76

Decreased expression (99):
ZBTB22, GTPBP2, ZNF552, ZCWPW1, C14orf132, NT5DC3, ZNF34, PODXL2, ARID3B, NBEAL2, FAM169A, ITGA5, IFI27, CD82, TMEM209, CCDC25, MXD3, A1CF, C8ORF60, ETAA1, CCDC69, PCSK7, NIPAL2, TMEM212, TRPM4,
DEPTOR, PCBP3, DOC2A, ZNF350, PTPN14, FSTL3, FILIP1L, PODNL1, ZNF324, WDR62, HGSNAT, PIERCE1, VAX2, RGS2, TBX19, TUBG2, EXTL2, MPI, DGAT1, WDR91, DNM1, IRF1, PRR4, MICAL1, A4GALT,
CORO7, SMPDL3B, TRAPPC14, VGF, RNF126P1, CDADC1, PARP12, LOC729164, HTR1E, CLCN6, IFI6, TSPAN1, RASAL1, KIF16B, DENND2B, MAB21L4, NOL6, CYP2R1, ZNF250, PLCXD1, SLC9A5, KDM5C, PPT2, RHBDF2, USB1,
RPRM, PLD3, SCGB2A2, H2BC10, KATNIP, BCAS1, CLDN15, MTCP1, DYSF, PRSS16, DNAL4, STRA6, FMOD, RPAP1, B3GALT4, SLC9A8, CHM, CSF1R, SLC4A8, SDC3, TENT5C, TRABD, TRAF2, ZFHX3
